Organism: Homo sapiens
Source: Enrichr library LINCS L1000 Chem Pert
Set type: genes differentially expressed after treatment with a drug or compound
Resource: https://clue.io/

Up-regulated or higher (34):
- CHI3L1 (chitinase 3 like 1)
- PRKCB (protein kinase C beta)
- GSTT1 (glutathione S-transferase theta 1)
- CP (ceruloplasmin)
- RBPMS (RNA binding protein, mRNA processing factor)
- BSG (basigin (Ok blood group))
- CD69 (CD69 molecule)
- H2BC12L (H2B clustered histone 12 like)
- GAS1 (growth arrest specific 1)
- H2BC12 (H2B clustered histone 12)
- CXCL13 (C-X-C motif chemokine ligand 13)
- ACTA2 (actin alpha 2, smooth muscle)
- ASS1 (argininosuccinate synthase 1)
- CXCL10 (C-X-C motif chemokine ligand 10)
- H1-2 (H1.2 linker histone, cluster member)
- FAS (Fas cell surface death receptor)
- ACTG2 (actin gamma 2, smooth muscle)
- C2CD5 (C2 calcium dependent domain containing 5)
- LY6E (lymphocyte antigen 6 family member E)
- PLA2G2A (phospholipase A2 group IIA)
- ENPP2 (ectonucleotide pyrophosphatase/phosphodiesterase 2)
- TRDV3 (T cell receptor delta variable 3)
- SELENBP1 (selenium binding protein 1)
- CITED2 (Cbp/p300 interacting transactivator with ED-rich tail 2)
- TRD (T cell receptor delta locus)
- NR1H2 (nuclear receptor subfamily 1 group H member 2)
- NNT (nicotinamide nucleotide transhydrogenase)
- LAMA4 (laminin subunit alpha 4)
- CLU (clusterin)
- TNC (tenascin C)
- LMO3 (LIM domain only 3)
- ANGPT1 (angiopoietin 1)
- GUCY1B1 (guanylate cyclase 1 soluble subunit beta 1)
- OLFM1 (olfactomedin 1)

Down-regulated or lower (31):
ASRGL1 SERINC5 KCTD12 NGRN CYP1B1 FBXO21 TFPI2 PRG2 ETS2 CLGN FBP1 NPTX2 MSMB TCN1 PLBD1 CD9 CD24 QPCT CLC NT5E WASHC4 PRKAG2 MELK S100P HOXB2
MS4A3 TSPYL5 DEFA4 MCUB ITM2C ZBTB18

Gene set: LJP009 HCC515 24H-KIN001-055-0.12
